Betamethasone dipropionate_HT-29
Homo sapiens, Harmonizome dataset Tahoe Therapeutics Tahoe 100M Perturbation Atlas

Betamethasone dipropionate perturbation in HT-29 cell line (Tahoe Therapeutics)

Set type: drug perturbation
Association: gene-drug perturbation associations by differential expression of gene following drug perturbation
Measurement: gene expression by RNA-seq

Increased expression (100):
HSP90B1, GOLGA4, GFPT1, TRA2A, TAF1D, HYOU1, PPP1R15A, KDM6A, GCLC, INTS6, DNAJC3, HM13, VIM, POLR2A, OGA, KMT2C, NUP58, NPM1, RBM39, HNRNPH1, NAMPT, HERPUD1, LUC7L3, SREK1, RABGEF1,
MORF4L2, ZC3HAV1, TXNRD1, HNRNPDL, BTAF1, MBNL2, PNISR, ZNF292, RNF145, PDIA6, ARID4B, BRD2, ADAM17, DSCAM, YTHDC1, LCORL, PAWR, KDM3A, CALR, ANKHD1, SUCO, PGM3, PCBP2, IARS1, RBPJ,
PCCA, CALU, USP47, TRPC4AP, ZNF638, GRB10, HNRNPA1, PIK3C2A, FN1, RNMT, TFG, EIF2AK3, RAB6A, RB1CC1, TUFT1, HELZ, SEC61A1, RICTOR, FBXO32, RAB3GAP1, RPL3, EIF2S2, HSPA9, SRP54, RSRP1,
PREPL, DMXL2, DNAJA1, ATP2A2, ARF4, SEL1L, SEC24D, EZH2, CCNL1, FHIP1A, CNNM2, PHC3, SEC63, TMEM41B, SEC31A, PUM2, EIF5B, DNAJC25, PTEN, PPP2R2A, ELL2, COPA, FYN, P4HB, TBC1D23

Decreased expression (100):
LMO7 SLC12A2 MYH14 KRT20 ATP1B1 GAPDH KRT18 AHNAK CD55 CYP3A5 KRT8 LAMA4 LOC102724023 TNFRSF21 SMAD3 TJP1 LYZ ANXA2 EZR ST3GAL1 KRT19 SLC45A4 PGK1 ACTN4 TMSB10
PITPNC1 TPT1 FTH1 S100A10 TMEM123 B4GALT5 BAIAP2L1 PTPRK GCNT3 PLAUR TRIB1 FAT1 MYO1E ACTG1 SERPINA1 NDRG1 MMP7 PPARD LMNA FRY ETV6 JUN KLF3 GMDS ARHGAP32
KLF5 NAALADL2 CCSER1 CD2AP YWHAZ S100A6 LDHA AKAP13 RAD21 PTMA ZMYND8 ID1 CTNNA1 DIAPH2 TM4SF4 ITPKC EPS8 RPS6 PATJ MAML3 SCD POF1B ABTB2 TBL1XR1 GAREM1
WASF2 ABCC3 RPLP0 PLOD2 SAMD12 RPL23 MYO5B ZBTB20 TBC1D8 ITGA6 ERRFI1 PLK2 LOC112694756 EGR1 TRAPPC9 RPS19 GSN NTN4 LIMA1 STK24 TMEM65 TM4SF1 SLC2A1 ZSWIM6 SDC4
